Organism: Mus musculus
Source: Enrichr library Drug Perturbations from GEO
Set type: genes differentially expressed after treatment with a drug or compound
Resource: http://www.ncbi.nlm.nih.gov/geo/

Up-regulated or higher (292):
Dhcr7, S100a9, Olfm2, Slfn4, Bco1, Ccdc122, H3c15, 2610306M01Rik, Trem3, Zcchc18, Ntf5, Dnai3, Ccdc85b, 5033430I15Rik, Fcna, Zfp781b, Wdtc1, Amz1, Stfa2l1, Prg4, Itgbl1, Tent5b, Gjb2, Lst1, Dtx3,
Gpsm3, Nfil3, Clec4e, Tbx21, Emilin2, Daglb, Samd12, Mcat, Fxyd6, Saa3, 2700079J08Rik, Zdhhc1, Cd200r4, Armc5, Tctn2, Shcbp1, Nr4a1, Cox4i2, Gja4, 9630050E16Rik, Serpinb2, Cd300lf, Adprs, Nuak2, Tlr13,
Git1, Cd33, Bex1, Zfp653, Pla2g7, St6galnac4, Mmp3, B430105G09Rik, 2010001A14Rik, Serpina3g, Snta1, Rccd1, Gbp10, Msr1, Ghdc, Rgs18, Timp1, Slc16a3, Snai1, 1700012D01Rik, LOC100503793, Ago2, Itgam, Bmal1, Ube2o,
Wfdc17, Arsj, Sh3bp2, Slc16a6, Cpne2, Rsad2, Camk2n2, Sema4c, Furin, Was, Maff, Lipt2, Alox15, Dnajb14, Fgfbp3, Npas2, Polg2, Ms4a6c, Prl8a2, Ptpn22, Rasgrp4, Cdkn1b, Nfe2, Tesk2, Alkbh2,
Mthfd2, Ccdc112, Vgll3, Trmt10b, Cyp4f39, Msh6, LOC106740, Gm4285, Prmt8, Ada, Pgghg, Fosb, Ces2b, Map3k11, 9130007G19Rik, Homez, 9530082P21Rik, 2810433D01Rik, Fcgr4, Pcbp4, Lair1, Ier5l, Cep72, Dusp1, Bcat2,
Alox12, Armc7, Lrfn4, Lrrc20, Anpep, Gm12689, Macroh2a1, Fhip1a, Spi1, Egr1, Npm3-ps1, Them6, Foxa2, Ifitm6, Gm13889, Dhrs11, B3gnt7, Eln, Pla1a, Amdhd2, Gdpd2, Zfp867, Treml1, Stmp1, Irx5,
Zfp775, Nfkbil1, Yipf2, Gda, B330016D10Rik, Adamts15, Tmem101, Ctu2, Gjb6, Fhod1, Naip2, Leo1, Ccr1, Padi4, Tyw3, Rrp12, Slc2a6, Apobr, Clec4d, Il1b, 1110046J04Rik, 9030404E10Rik, Ssh3, Il3ra, Abhd8,
Mlycd, Naip5, Marco, 4833438C02Rik, AA408650, Skic2, Cxcl2, Cst8, Tmem40, Gm19451, Trub2, Tmem51, Npdc1, Lrp11, Junb, Itpka, Snx22, Calcb, Tgm1, Dnaaf19, Mettl1, Gpc2, Ndnf, Cdkn1a, GM19586,
Alg13, Arg2, Cebpb, Wfdc6a, Ier2, Il6, Nrgn, Dcaf10, Plekho1, Man1b1, Tusc1, Mical1, Plcd3, Csf3r, Lppos, Dbt, Pglyrp1, Zfp423, Hdac9, Dusp23, Tatdn2, Rasl10a, Marcksl1, Shisa4, Dkk2,
Cyth4, Gp5, Rcc1l, Slc6a4, S100a8, Smc2os, Ocel1, Pirb, Wdr90, Pcgf1, Fabp12, Dync2i2, Serpina3n, Ifi44, Cd300lb, Ppp1r3d, Prtn3, Adm, Has1, Tsen54, Cd5l, Ephb6, A930035D04Rik, Bik, Tmem132a,
Sft2d3, Epn1, AI256396, Irs2, Pkn1, Snx11, Mmp8, Chid1, Slc26a4, Rin3, Or6e1, Adamts20, Mefv, Cep250, Egr2, Platr22, Cfp, Galnt12, Mfsd2a, Cdca7l, Ubash3b, Gale, Phactr1, Lrp12, Acoxl,
Chac1, Gan, Slpi, Pgap3, Zmynd15, Mex3b, Spon2, Lrp5, Arhgap22, BC022687, Mmp9, Tmsb15a, Kcne4, Bltp2, Ppm1m, Tspan11, Acot1

Down-regulated or lower (308):
1110028F18Rik, 1700001G11Rik, 1700020G03Rik, 1700022A21Rik, 2210416O15Rik, 4432414F05Rik, 4930442G10Rik, 4933402C06Rik, 4933406J09Rik, 5330406M23Rik, 6820431F20Rik, 9230108I15Rik, 9630013K17Rik, A530079E22Rik, Aadac, Abca1, Abcb4, Abi3bp, Acsm3, Actc1, Actn2, Adh7, Adipoq, Adprhl1, Adrb2,
Agt, Ahr, Ahsg, AI956758, Aicda, Akr1c6, Alb, Aldob, Ambp, Angpt1, Ankle1, Aoc3, Apoa1, Apoa2, Apoa5, Apoc1, Apoc3, Apoc4, Apoh, Apom, Apon, Asphd1, Tat, AU041474, AW549877,
Azgp1, B230214O09Rik, B430319H21Rik, B930025B16Rik, Bank1, BB144871, BC024139, Bhmt, Bmp4, Bpifa1, Bpifb1, Bpnt1, C130015C19, C430045I18Rik, C4bp, C76793, C80998, C8g, C9, Ca3, Casq2, Catsperz, Ccl11, Ccl17, Ccl3,
Cd8b1, Ces1c, Ces1f, Ces3b, Cfd, Cfi, Ciart, Cidea, Ckmt2, Clca1, Clcn1, Clec2l, Clk1, Cnfn, Cnmd, Col2a1, Col4a3, Comp, Coq10b, Corin, Cox7a1, Cox8b, Cpa4, Cps1, Csrp3,
Ctsg, Cyp1a2, Cyp2a12, Cyp2a5, Cyp2c23, Cyp2c29, Cyp2c50, Cyp2c54, Cyp2c68, Cyp2c70, Cyp2d10, Cyp2d9, Cyp2e1, Cyp3a11, Cyp3a25, D7Wsu130e, Dbp, Dgat2, E230012J19Rik, Ednrb, Emcn, Hlf, Ephx2, Erdr1x, Erg,
Errfi1, F2, Fabp3, Fam107b, Fbp1, Fbxo30, Fga, Fgb, Fgg, Fitm1, Fmod, Ftcd, G530011O06Rik, Gad1os, Gc, Gdnf, Ghrh, GM19491, Gm4076, Gm4850, Gpr162, Gpr179, Grid2ip, Gsg1l, Gsta1,
Gucy1a1, H2-D4, Haao, Hamp, Hpd, Hpx, Hrc, Hspa1a, Hspa1b, Hspb7, Ifna2, Igkv6-14, Igkv6-15, Iglc2, Iglc3, Itga8, Itih3, Kbtbd4, Kit, Klhl42, Klk1b5, Klkb1, Klrc3, Klrk1, Kng1,
Krt27, Laptm4a, Ldb3, Lmod2, LOC100045796, LOC100048884, LOC100503005, Lum, Ly6d, Gckr, Mb, Med27, Mirlet7d, Mlana, Mlip, Mpz, Mr1, Muc5b, Mug1, Mug3-ps, Mup2, Mup3, Mup7, Mybphl, Myh6,
Myl1, Myl2, Myl3, Myl4, Myl7, Mylk3, Myo7b, Myom2, Myoz2, Nherf4, Nid2, Nppa, Nr1d1, Nr1d2, Hrg, Obscn, Ogn, Omd, Omg, Orm1, Otx1, Pah, Per1, Per2, Pfkfb3,
Pgam2, Plg, Plin4, Pln, Plp1, Plscr4, Ppl, Mbp, Ptprcap, Pzp2, Rbm20, Rdh7, Reg3g, Retn, Rgn, Sds, Scgb3a1, Scn3b, Scn7a, Serpina1a, Serpina1b, Serpina3k, Serpina6, Serpinc1, Serpinf2,
Shroom1, Slc10a1, Slc27a2, Slc27a5, Slc31a2, Slc51b, Slc5a6, Sln, Smpx, Snorc, Spag4, Speer3, Spem1, Spib, Spink12, Srl, Stambp, Sult2a8, Tacr2, Tbck, Tcap, Tecrl, Tecta, Tef, Tex47,
Tff2, Tgfbr3, Thrsp, Tmem182, Tmem45b, Tmem72, Tmprss6, Tmt1a3, Tnfrsf13c, Tnnc1, Tnni3, Tnnt2, Trappc6b, Tsc22d3, Tspan4, Ttr, Txnip, Ucp1, Ugt2b1, Ugt2b5, Ugt3a2, Uox, Upb1, Usp17lc, Vat1l,
Vcl, Vps33b, Vtn, Wee1, Xcr1, Xlr3b, Xlr4c, Zfp108

Set: SODIUM ARSENITE 443495 mouse GSE11056 sample 3359
Study: GSE11056
